# TEX2

Organism: Homo sapiens
Source: Harmonizome dataset LINCS L1000 CMAP CRISPR Knockout Consensus Signatures
Set type: gene perturbation
Association: gene-gene associations by differential expression of gene A following perturbation of gene B
Measurement: gene expression by L1000 assay

testis expressed 2.  (NCBI Entrez Gene Database, 55852)

Increased expression (250):
RNASE1, CRIP2, SELENOP, AKR7A2, SPON1, ARHGEF12, PTK2, PUF60, EPHB2, ANPEP, PFKL, ZBTB18, CADM1, BHLHE41, FOLR1, EVI2A, HSDL2, SIRT3, CHKB, NMU, ADD3, LRRC17, SCNN1A, THY1, CPVL,
GUCY1A1, ABCC4, RNASE6, AKR7A3, ECI2, ASRGL1, CTNND1, CAMK2N1, LAPTM4B, DAB2, RAB20, GNG10, HOXB6, IDH2, COMMD8, DEFB1, AOC1, SC5D, ENPP4, ARID4A, FGFR3, MUC16, TM9SF3, KCTD12, CRIP1,
PDP1, SST, GUCY1B1, CDC20, LPAR1, NPY, CA2, UCHL1, GPX1, GLO1, QKI, CHN2, TMT1A, ZNF395, SEPTIN10, NRGN, CLIC5, VTCN1, SPINT2, PLAAT3, CRYL1, KLF5, TNFSF10, INHBB, SMCO4,
MARCHF1, IL1R1, KLK7, SEC23A, TMPRSS4, MDK, DCXR, NIPSNAP2, TSC22D1, TCEAL9, PBLD, JCHAIN, SAP30, LYPLA1, KLK8, KRT8, PKM, SAMSN1, EGLN3, GMPR, ENPP2, APOBEC3B, F13A1, CLEC7A, SLC4A4,
LGR4, DCK, CYBRD1, COMP, PLEKHF2, TMSB15A, SH3TC1, AREG, RPS6KA2, TMEM106C, MAD2L1, MPC2, RAB40B, PCK1, AK4, FCER1A, GIMAP4, CENPU, CLU, F2RL1, IGFBP2, RPA3, RBM47, HOXB7, ACAT2,
ARMC1, TOX, SH3GLB2, TTC3, PSMD10, TMEM165, DPP4, BAD, CPSF1, TIMM8B, DOK5, SKP1, MRPS16, VWA1, CLDN3, SSR3, CAPZA2, CETN2, GRAMD2B, FCGR2A, NAT1, RCAN2, EPHX1, MBD1, PLAGL1,
GLUD1, CUEDC1, LRRC15, RAB2A, CDKN3, BIK, DCPH1, PON2, CCNE2, ARHGAP29, SPATS2L, DDAH2, WLS, POLE2, IMPA2, BCAT2, PDE9A, ITGAV, GAS2L1, RFK, NELL1, EFNB2, SHTN1, GRAMD1C, SERPINI1,
NNMT, SNX11, KLK5, STK3, AKAP11, AASDHPPT, CBX3, KRT18, FAM3C, TCEA1, DAP, AURKB, RPS4Y1, COL18A1, PBK, NT5E, LACTB2, MAT2B, VBP1, MS4A4A, ABHD10, MS4A6A, TBXAS1, SOX9, GSTO1,
GPR37, TNS3, DHFR, ADAM9, DDAH1, MSLN, ARL3, ADI1, PRR5L, EVI5, GPAA1, VCAM1, PSD3, FZD6, COL5A2, CLEC10A, SGMS1, CDKN2C, KLK6, CFI, TMED7, AP3S1, NHS, DAPK1, MDFIC,
PPP1CB, ID4, BCAR3, RACGAP1, SMAD6, H1-0, MYOF, SGPP1, CYRIB, RMI1, ACVR1, TST, NID2, GJA1, GAS6, TAX1BP3, TMEM106B, HCFC1R1, MRPL19, BICC1, NR2F1, H1-2, NINJ2, EGR3, ALCAM

Decreased expression (249):
USP7, CSTA, S100A9, S100A8, FABP4, S100P, AQP3, CXCL5, CEACAM6, IKBKE, POLG2, CXCL8, TIMM22, GAPDH, AKR1B10, KRT13, KRT15, CCL20, MAGEA3, S100A12, HSPB8, TENT5A, SERPINB2, JMJD6, KRT6A,
KRT14, AKR1C2, ADH1B, GOLGA8A, CES1, CXCL1, SPRR3, LY6D, BEX1, PRAME, ROBO1, FKBP11, HSPA1A, SPRR1B, LGALS3BP, LYPD3, APOD, TNC, PRTN3, TP63, NELL2, CNN1, SERPINB4, FHL1, DES,
IRS2, KYNU, ACKR1, TFF1, MYH11, TNFAIP3, DNMT3A, GLOD4, KRT5, PKP1, LMOD1, NPIPA1, CROCCP2, TGFBR3, LTF, DSG3, MKNK2, SLC6A15, AKR1C1, RSRC2, PKD1P1, CHGB, MAGEA12, VLDLR, ACTG2,
CXCL6, PI3, RPL10, TMEM45A, CDH3, XIC, C1S, IL1RN, BRD2, JARID2, CLCA2, TCN1, SERPINB3, CRISP3, CEACAM5, SERPINB5, CDC42SE1, SPRR2B, POLR3E, ABLIM1, TIMP4, PIP, FNDC3B, SFRP1, KLF2,
MMP7, GRWD1, GALNT14, G0S2, MPO, ZC3HAV1, PSCA, ISG20, BCHE, RHCG, SERPINF1, BTG1, STK26, DEFB4A, HNRNPA1, SRSF10, SLC6A14, P2RX5, ANXA1, STAT6, LONP2, ELANE, TMEM255A, SCGB2A2, SLC35D1,
CCL5, CD55, FGF13, CTSG, REV3L, CUX1, SSX1, RABEP2, USP36, IFI27, AZU1, SLPI, GABRP, IKZF1, PNISR, SYNM, YBX3, AKAP8, LUC7L3, SHFL, IL32, DSC2, DCHS1, FMO2, SPG7,
MPDZ, DNAJC2, ORM1, ZC3H12A, LYST, CHRDL1, PLCB4, NOTCH2NLA, BAG3, PRPF8, TNFAIP2, INAVA, MMP9, LCK, TXNL4B, RREB1, NKG7, C3, KCNN2, NARS1, NCOR1, GPRASP1, LINC00623, ADAM23, KRT17,
ABCC1, CFD, KLK13, RBM39, GSPT1, SERPINB7, S100A11, HNRNPH1, STC1, MMP3, TRAF3IP2, PAX5, CTPS1, ADM, EGR1, COCH, DHRS2, GPR87, OPN3, NOP2, LGALS13, TGFA, CYP1B1, ATP1A2, GOLGA8H,
HEATR1, PRKRIP1, SCAF4, NMB, DYNC1LI2, HSD17B6, GPM6B, CREBBP, SPRR1A, GDPD5, DDIT3, RSRP1, IL6, CKAP4, KDM5A, CCL19, TAGLN, KRT6B, BPTF, CTSA, EMP2, TRIM29, SVIL, MED1, PRRC2C,
S100A7, MFSD1, OLFM1, MARK1, KANK1, MAGEA4, EIF5, TPST1, ACTA1, PRP4K, PDZK1IP1, IFFO1, LRRFIP1, UGT2B28, DTNA, FGF2, RSRC1, STX4, DNAJB1, RUFY2, MCM2, NUCLEOLIN, MED13, RELN

Link: https://ncbi.nlm.nih.gov/gene/55852
